Compound: meprylcaine
Species: Homo sapiens
Database: DSigDB
Evidence: expression signature from Connectivity Map microarrays

Down in PC3 cells (1):
- FUS (FUS DNA/RNA binding protein)
